Gene list: CPC006 SW620 6H-purmorphamine-44.4
Species: Homo sapiens
Database: Enrichr library LINCS L1000 Chem Pert
Set type: genes differentially expressed after treatment with a drug or compound
Resource: https://clue.io/

Up-regulated or higher (54):
- ADGRG1 (adhesion G protein-coupled receptor G1)
- ADH5 (alcohol dehydrogenase 5 (class III), chi polypeptide)
- ANXA2P2 (annexin A2 pseudogene 2)
- ARID4B (AT-rich interaction domain 4B)
- ASRGL1 (asparaginase and isoaspartyl peptidase 1)
- ATP1B1 (ATPase Na+/K+ transporting subunit beta 1)
- ATP6V0A1 (ATPase H+ transporting V0 subunit a1)
- CCND2 (cyclin D2)
- CD8B (CD8 subunit beta)
- CDH3 (cadherin 3)
- CEP76 (centrosomal protein 76)
- CREBBP (CREB binding lysine acetyltransferase)
- CUL4A (cullin 4A)
- CYP2E1 (cytochrome P450 family 2 subfamily E member 1)
- CYP2R1 (cytochrome P450 family 2 subfamily R member 1)
- DNM2 (dynamin 2)
- DUT (deoxyuridine triphosphatase)
- EI24 (EI24 autophagy associated transmembrane protein)
- GJB3 (gap junction protein beta 3)
- H2BC8 (H2B clustered histone 8)
- HDC (histidine decarboxylase)
- HTR5A (5-hydroxytryptamine receptor 5A)
- IGF1R (insulin like growth factor 1 receptor)
- IMPG1 (interphotoreceptor matrix proteoglycan 1)
- INF2 (inverted formin 2)
- IPO9 (importin 9)
- ITGA4 (integrin subunit alpha 4)
- KRT31 (keratin 31)
- LHCGR (luteinizing hormone/choriogonadotropin receptor)
- NPHS1 (NPHS1 adhesion molecule, nephrin)
- NUP210 (nucleoporin 210)
- ODR4 (odr-4 GPCR localization factor homolog)
- PARD3 (par-3 family cell polarity regulator)
- PGAM1 (phosphoglycerate mutase 1)
- PIGH (phosphatidylinositol glycan anchor biosynthesis class H)
- PLPBP (pyridoxal phosphate binding protein)
- PPP1R14B (protein phosphatase 1 regulatory inhibitor subunit 14B)
- PPP2R5D (protein phosphatase 2 regulatory subunit B'delta)
- RAB11B (RAB11B, member RAS oncogene family)
- RAD50 (RAD50 double strand break repair protein)
- RAI14 (retinoic acid induced 14)
- RGS10 (regulator of G protein signaling 10)
- RNF167 (ring finger protein 167)
- RREB1 (ras responsive element binding protein 1)
- SOX11 (SRY-box transcription factor 11)
- STK38 (serine/threonine kinase 38)
- TAF1A (TATA-box binding protein associated factor, RNA polymerase I subunit A)
- TCP10L3 (t-complex 10 like 3 (pseudogene))
- TLE6 (TLE family member 6, subcortical maternal complex member)
- TNFRSF11B (TNF receptor superfamily member 11b)
- XK (X-linked Kx blood group antigen, Kell and VPS13A binding protein)
- XPNPEP2 (X-prolyl aminopeptidase 2)
- YME1L1 (YME1 like 1 ATPase)
- ZNF329 (zinc finger protein 329)

Down-regulated or lower (37):
ABCF3, ADCK2, ADCY2, ADGRB1, AFF3, ALDH6A1, ANAPC5, ARAP2, ARHGAP35, ASMT, ATP6V0E1, ATXN7L1, BAHD1, BLOC1S1, CEP135, CHD3, CHRNG, CLDN7, CNOT4, CNOT6, CRB1, DAXX, DLGAP1, DPY19L2P2, DSP,
ELK4, FEZ2, GOLGA1, HCG4B, HESX1, HNRNPH2, ICAM1, NOL7, RALBP1, SHB, ST7, WASHC3
